DPH5
Homo sapiens, Harmonizome dataset CM4AI KOLF21J CRISPRi Gene Perturbation Atlas

diphthamide biosynthesis 5. This gene encodes a component of the diphthamide synthesis pathway. Diphthamide is a post-translationally modified histidine residue found only on translation elongation factor 2. It is conserved from archaebacteria to humans, and is targeted by diphtheria toxin and Pseudomonas exotoxin A to halt cellular protein synthesis. The yeast and Chinese hamster homologs of this protein catalyze the trimethylation of the histidine residue on elongation factor 2, resulting in a diphthine moiety that is subsequently amidated to yield diphthamide. Multiple transcript variants encoding different isoforms have been found for this gene. [provided by RefSeq, Jul 2008] (NCBI Entrez Gene Database, 51611)

Set type: gene perturbation
Association: gene-gene perturbation associations by differential expression of gene A following perturbation of gene B
Measurement: gene expression by RNA-seq

Increased expression (267):
DCST2 SLC52A1 GJD2 SBSN ALOXE3 CD70 IL19 TSLIG2 SLCO2B1 SLC26A4 SYCP1 ADIRF ZNF396 CCDC38 TRPV3 ASAH2 TOMM20L POTEJ SPINK6 EPX PLN NYX SLC25A31 SLC38A8 PHF24
SPMAP2L KY IHO1 DPEP2 NCF1 CFAP276 CASP4 UMOD GJB5 SLC15A5 ASB12 MFAP5 GPR26 HES3 SCG2 KASH5 SCN2B ENTHD1 TEX46 TENT5D TMEM176B GFRA3 MILR1 NPPB OR2A1
H2BW1 C16orf82 TEKTL1 KLLN ASS1 RPEL1 TPPP OIT3 ITIH4 LVRN GPAT2 FAM9B GALR2 PRDM12 FAM240C TRPV6 B3GALT2 PTGER2 LCN15 DPPA3 PNMA6F B3GNT6 TAS2R13 MPL SLC10A6
WDR87 SCEL ABCA9 PARVG ROPN1 PNPLA1 OOSP1 CCDC9B CPHXL2 C1QL2 APOBEC4 CAPN9 IRAG2 UGT2B4 MYH8 MYH6 AVPR1B RAG1 SMLR1 C1QTNF9B WDR64 ASB4 GPR37L1 SELL SH3TC2
SLC45A2 REC114 CPED1 SLC22A15 GPRASP3 PRLHR COX4I2 HRH1 ELF4 CEMP1 DNAJC5G DNAJC5B ISM2 IZUMO4 LRIT1 ULBP2 ANXA13 GOLGA6L4 GAST ZBTB16 RHOXF2 NKX2-2 FOXD1 OR9H1 CDH5
FGF3 HHIPL2 CMTM2 APOB GAL3ST2 ITGBL1 CCDC154 ANKRD55 AMN TG CH25H ZNF474 ZMYND10 MT1M DDX39B POTEF FADS6 DMRT2 PRRX1 LCN8 ANKRD53 HSPB9 FGG P2RX2 PTGIR
PPP1R14C KLHL41 FAM177B CBX8 IL36R ISL1 RASGRP3 MUCL1 ANKRD63 CLRN2 RGS13 KCNA6 IP6K3 SYNE3 KLHL1 KLHL6 RGCC BTNL2 BTNL3 BAHCC1 CDH17 LY6G6C PLA2G2C MEIS2 WNT10B
CD34 LMX1B ADRA1B HAMP AMDHD1 PPP1R3C DNAH8 MS4A12 GAGE10 BTG4 ABRA FAM81B SERPINB3 TRPM8 AQP1 DEFB135 LCP2 COL22A1 LYPD5 CLEC1B DLX5 DLX3 RNF224 NPAS4 GCM2
CHAD RHAG CD226 ZNF311 PSMA2 LXN F12 REXO2 LGALS4 ABCA10 BBC3 IL17RB GRM4 BRAT1 ZNG1E ARHGEF4 RPS6KA2 PSMG4 SVIL SAMD12 VPREB3 FRMPD1 CYP2J2 APOA1 ASB1
GJC1 LRRC74A AGPAT1 CNTLN RUFY4 IPCEF1 LIPI P2RX5 IKZF2 SLC16A4 TEX15 SULT1A1 COPS8 DNAI2 TMIGD1 SLC17A6 TIPRL SEC22C CD8A SCPEP1 RFC3 CALM1 CLPTM1 CCNQ PSKH1
RAD54L2 H4C4 GLP1R RRP7A DGKI GSTM2 UBE2N TMEM132A MAGEE1 PDE10A MX1 HNF4G MAP3K8 TRIP11 BBS9 DMKN CIART

Decreased expression (122):
VILL, TFAP2E, NCR3LG1, CCK, OR52A1, NPIPA8, C8orf74, RORC, MFSD6L, SMIM22, FLI1, APOH, GPR183, TMEM190, TGM2, ANGPTL4, TMC8, PCDHB4, LHX6, UGT1A8, LIPH, SGCG, C19orf67, PITX2, IFIT1B,
TRPC7, SLC31A2, CATSPERZ, IGSF10, NOTCH4, DNAAF8, RIN1, CES4A, CASQ1, CNGB3, LIPT2-AS1, SCNN1B, APBB3, ART4, LRRC27, KIAA1614, C16orf89, MTHFD2, ZNF737, ZIC2, KIFC1, COL16A1, CMYA5, PREPL, H3C4,
C3orf49, SPMIP6, CPEB2, EIF4B, PANK4, KMT2D, UBR7, ITGB3BP, SLC11A2, ZEB1, SLC12A5, BTBD18, GPATCH2, ZBTB11, ATP2B2, IFIT1, COL6A3, ALG11, SLC25A28, DNAH11, BCR, SRGAP2C, TMEM253, RPUSD2, CHST1,
KCNIP2, RAD51B, SRSF8, PTPRZ1, MFSD2A, BCS1L, TRAF1, ATG13, TOR4A, CALCOCO2, PANO1, MOGAT1, DIABLO, ABCA1, SLC5A11, VSIG1, TMEM234, TMEM208, CDCA5, MSH5, ACAT1, PDHX, AGL, DGKQ, GAREM1,
ZNF621, NUDCD2, HEATR5A, RPRD1B, TEP1, HAPLN3, MRPL45, IRAK3, AGAP3, C16orf86, SCUBE1, GAP43, ACVR1, EVC, UTP15, EBP, NIPAL3, SLC39A8, SLC7A3, AATF, TULP3, MPV17L2
